Set: Tioguanine
Species: Homo sapiens
Database: Enrichr library LINCS L1000 Chem Pert Consensus Sigs
Set type: genes differentially expressed after treatment with a drug or compound
Resource: https://maayanlab.cloud/sigcom-lincs/#/Download

Up-regulated or higher (237):
PEG10, DDIT3, FAM110B, LMO4, PXDC1, VGLL4, CLDN7, SPP1, MAP1LC3B, ST6GALNAC2, RARRES1, CTH, TRIB3, STX3, OLFML2A, ELANE, XYLT1, KRT15, NCOA2, SLC7A1, ZNF706, RPS4Y1, DNAJB2, ZBTB1, ATP6V1C1,
RNF187, ZNF263, PROM1, ATP9A, ASS1, THBS2, TMEM59, PLP1, KIF20A, KLF9, GOLGA8H, SYBU, SLC7A11, MRPL49, VPS4B, IRX5, CHERP, PTER, MARF1, RBPMS, PYCR1, DNAJC12, RYBP, SLC1A4, KLK5,
EIF1, FOXC1, CCDC28A, ABCB1, RNF167, ALDH3A1, SMIM7, ERGIC3, TSC22D3, PPP1R15A, PCSK1, TENT5A, IST1, EAPP, PTGER4, LAT2, LAPTM4A, ZC3HAV1, CRYAB, SORBS2, MEX3C, PRUNE2, GALNT3, GABRP, ARMCX6,
KBTBD11, WAC, IFRD1, SNX11, ASNS, UBE2C, DNAJB9, ZNF117, FUT9, CALB1, SLC38A2, NFE2L1, ANKRD10, IGFBP4, PHGDH, PRKACB, PSAT1, APOD, MFAP5, PLK2, ERP29, CBX6, GRAMD2B, CEBPB, PPM1D,
SLC1A5, VCPKMT, STC2, SETD1B, EIF2AK3, DNAJA3, TNFRSF11B, SLC2A10, MTHFD2, CEBPG, LY6E, FCGBP, PRNP, HSPA9, KHDRBS3, SRC, AQP1, SHMT2, AKR1C2, SCAND1, ZCCHC8, AKR1B10, SASH1, IRS2, PER2,
SPATA20, SETD5, NUPR1, APOBEC3B, LPP, VCAM1, MCOLN1, ARMCX3, SCAF4, CXCL6, MUC5B, SORBS3, TOX, ITGB4, CD58, ZNF83, KEAP1, RRAGC, NR2F2, OGT, ATMIN, SLC1A3, EEIG1, SPEN, AKR1C1,
ICMT, CHAC1, FOLR1, CSTA, ZEB2, WIPI1, MALT1, RNF103, WIPF2, EIF4EBP1, APLP1, PMP22, AKR1C3, EFHD1, MBP, PLSCR4, ELL2, CXCL12, TBL1X, PCK2, YRDC, CXCL5, KRT7, RETREG2, JADE2,
CLIC4, SELENOP, TRAM1, NPTX2, FOXJ3, CBS, MYLK, SLC4A4, PCNA, PRAF2, PPP4R3A, SPOP, GRB10, ATP6V0E1, EIF2S2, KAZN, SUPT4H1, DAAM2, LASP1, ARPP19, SLC3A2, TLR4, TRIM29, SST, RUNX3,
TPBG, PELI2, SIRT1, XPOT, DNAJB6, CTSG, CDKN2AIP, TSPAN4, DCLK1, MT2A, TIMP3, HSPA5, RNMT, CDKN2C, CASP3, SOX10, INAVA, CDIPT, NPIPA1, GALNT14, SPINK2, NTRK2, HERPUD1, ATF4, NUSAP1,
SLC35F2, MAST4, NFATC3, KRT19, EIF5, CXCL13, CRTAP, FUT8, JUND, IFITM2, NRCAM, GDF15

Down-regulated or lower (248):
ABCC4, ACAT2, ACLY, ACOT9, ACSL5, ADA2, ADAM19, ADAM9, ADH5, AIDA, ALCAM, ALDH1A2, ALDH5A1, ALOX15B, ANPEP, ANXA4, APOA2, APOB, AQP9, AREG, ARG1, ARHGAP29, ATP1B3, BAG2, BMPR1A,
BPHL, BTBD1, BTG2, CA12, CAT, CCL20, CCN1, CD163, CD1E, CD300A, CD38, CD52, CD93, CDC45, CEACAM6, CES1, CFTR, CHST2, CKB, CKMT2, CLEC7A, COL4A1, COL5A2, COX5A, CSF2RB,
CTNNAL1, CTSS, CXCL10, CYBB, CYFIP1, CYP51A1, DEF8, DES, DHCR7, DNAAF1, DPYD, DSC1, DYNLT1, E2F2, ECI2, ECT2, EGLN3, EIF5A, ELOVL5, ELP1, EMP3, ENAH, ENC1, ERAP2, EREG,
ESD, ETS2, F13A1, F2RL1, FAH, FAM162A, FBN2, FBP1, FDFT1, FDPS, FGG, FH, FILIP1L, FKBP3, FZD5, G0S2, GALNT2, GJA1, GLCE, GLIPR1, GLRX, GMPR, GNPAT, GPER1, GSTO1,
GTF2A2, HAL, HBB, HCK, HIGD1A, HLA-DPA1, HNRNPA3, HP, HPGD, HPRT1, HSD11B1, HSDL2, IARS2, ICAM2, ID1, ID2, IDE, IDH2, IER3, IFI30, IFT57, IGF2BP3, IL7R, INSIG1, INTS3,
INTS8, IPO5, ITGA4, ITGA5, KMO, KRT1, KRT2, LAP3, LEF1, LIMS1, LRRC17, MAGEA3, MAGEA6, MAPKAPK3, MATN2, MDK, MECOM, MEIS2, METAP2, MMP1, MMP12, MMP9, MPHOSPH6, MPP1, MRPL13,
MSMO1, MTREX, MYB, NDUFB8, NEBL, NEFH, NFU1, NUDT11, NUP93, ODC1, ORM1, PCCA, PCP4, PDGFC, PF4, PHLDA2, PLBD1, PLEK2, PLN, PLOD2, PLS1, POLE2, POLG2, PPA1, PPA2,
PRDX2, PSMC3, PSMG1, PTGER3, PTP4A3, PTX3, PUDP, PYGL, RAMP1, RANBP1, RBM3, RFC3, RGCC, RGS10, RHCG, ROBO1, RUBCNL, RUVBL1, S100A12, S100A8, S100A9, SCD, SCD5, SEC23A, SEMA3C,
SERPINA1, SERPINA3, SERPINA5, SERPINB6, SERPINB9, SERPINF1, SFTPA2, SFTPC, SH3BGRL, SH3TC1, SHTN1, SLC7A7, SMARCA1, SMYD2, SOD2, SORD, SORL1, SQLE, STAR, STC1, TCF12, TCF21, TFDP2, TGFBI, THBS1,
TMEM131L, TMEM158, TNNC1, TOX3, TPM2, TRH, TSEN2, TUBB2A, TYROBP, UBA1, UCHL3, UCP2, USP7, VAV3, VRK1, VTN, VWA8, VWF, WASHC4, WDR77, WNT5A, ZEB1, ZNF185
